Organism: Mus musculus
Source: LncRNA2Target, expression changes after lncRNA knockdown or overexpression

Genes that go up (822):
1700052K11Rik, 1700088E04Rik, 2310009B15Rik, 2310015A10Rik, 2810038D20Rik, 2900026A02Rik, 3110009E18Rik, 3110035C09Rik, 4930524J08Rik, 5031439G07Rik, 6230424C14Rik, 9530068E07Rik, Aacs, Abat, Abhd5, Acat1, Ackr3, Acvr2a, Adamts1, Adamts7, Adamts8, Adcy2, Adcy6, Adgrg2, Adora2b,
Adra1b, Adra2a, Ahsa2, Ak1, Ak3, Aldh2, Aldh4a1, Allc, Alox15, Amot, Angptl7, Ankrd13b, Ankrd50, Antxr2, Anxa5, Aox1, Apbb1ip, Apol6, Apol9a, Aqp1, Areg, Arhgap23, Arhgap31, Arhgap35, Arhgef17,
Arhgef19, Arhgef40, Arid5a, Asb4, Atg3, Atoh8, Atp6v0a2, Atpsckmt, Atrn, Atxn1, Aup1, Avpr1a, B3galnt2, B3galt1, B3gnt9, B630019K06Rik, Baiap2, BC017158, Bcl11a, Bgn, Bicd2, Bin1, Bmi1, Bmp2, Bmp2k,
Bmp8a, Bmper, Bnc1, Btd, C230098O21Rik, C3, C4b, C630043F03Rik, Ca3, Cacna1g, Cacna2d1, Cacul1, Calhm2, Calm1, Calu, Camk1, Camk4, Cand1, Canx, Cask, Cbx4, Cbx8, Ccar2, Ccdc116, Ccdc134,
Ccl2, Ccl7, Ccnjl, Ccno, Cd109, Cd302, Cd47, Cd80, Cd82, Cdh2, Cdk5r1, Cdkn2b, Cdkn2c, Cdx1, Cdx2, Cebpa, Cebpb, Cebpd, Cep170, Cercam, Cfap157, Cfap410, Chordc1, Chrm1, Chst7,
Chsy1, Cit, Clcn4, Clcn6, Clstn2, Cnn2, Cobll1, Col5a1, Col8a2, Commd3, Commd7, Cpa6, Cpeb3, Cpne2, Cr1l, Crb2, Creb3l2, Crem, Crip2, Cspg4, Csta2, Cstf2t, Ctdsp1, Ctsb, Ctsd,
Ctsh, Ctso, Ctss, Ctxn1, Cx3cl1, Cxcl14, Cxcr4, Cxcr6, Cyb5a, Cyp7b1, D6Ertd160e, Dab2ip, Dach1, Dagla, Daglb, Dapk2, Dcaf5, Dcbld2, Dchs1, Dclk1, Dcun1d3, Ddi2, Ddit4l, Defa-rs2, Dennd6b,
Derl1, Dexi, Dgat2, Dgkk, Dixdc1, Dll1, Dll3, Dlx2, Dmpk, Dnaaf5, Dnaaf9, Dnaja4, Dnajb11, Dnajb3, Dnajc3, Dnlz, Dok1, Dok4, Dpagt1, Dpcd, Dph3, Dpy19l3, Dusp11, Dusp2, Dusp4,
Dusp6, Dynll1, Dynll2, E2f3, Ebf3, Ece1, Ece2, Ecm1, Ecrg4, Edil3, Eef1d, Eeig2, Efemp2, Efnb1, Efnb3, Egfr, Egln2, Egr2, Egr3, Egr4, Emc6, Emc7, Entpd7, Epb41l3, Epha7,
Ephx1, Esam, Esm1, Etv6, Evx1, Exoc3l2, Extl2, Eya4, Fads3, Fam110d, Fam131b, Fam13b, Fam171a1, Fam181b, Fam217b, Fam219a, Fam89b, Farp2, Fas, Fat4, Fbn1, Fbxo10, Fbxw8, Fcgbp, Fchsd2,
Fgf10, Fgf18, Fgf7, Fibin, Fkbp14, Fkbp7, Fkrp, Flrt2, Flrt3, Fmod, Fos, Fosl2, Foxb1, Foxc1, Foxf2, Foxp2, Frk, Frmd8, Frzb, Fut10, Fxyd5, Fzd1, Fzd10, Gabarap, Galnt4,
Gamt, Gas1, Gas2l1, Gas6, Gfod2, Glb1l, Glipr1, Gm16707, Gm20027, Gnai1, Gnb4, Gne, Gng10, Gng11, Gpc1, Gpc6, Gpm6b, Gpr153, Gpr176, Gpx3, Gpx8, Gsn, Gsto1, Gvin3, H13,
H19, H2-DMa, H6pd, Has2, Hcfc2, Hexim1, Hic1, Hipk3, Hivep2, Hoatz, Homer1, Hoxa1, Hoxa5, Hoxb2, Hoxb3, Hoxb9, Hs3st3b1, Hspa12b, Hspa8, Hsph1, Iba57, Icmt, Ier5l, Ifi207, Ifi211,
Ifit3b, Ift22, Igf2, Igf2r, Igfbp4, Ikbip, Il11, Il13ra1, Il17rc, Il1r1, Il1rn, Il20ra, Il33, Il4ra, Il6, Inafm2, Inf2, Ing4, Inhbb, Inka1, Inka2, Iqce, Irf7, Irs1, Irx1,
Irx2, Ism1, Itgb5, Itm2a, Itm2c, Itpr2, Itpripl1, Kcnmb4, Kcns3, Kctd1, Kctd12, Kdelr2, Kdr, Kidins220, Kif26b, Klc1, Klhl11, Klhl9, Klra15, Krabd3, Krt23, Krt28, Krtcap2, Lama4, Large1,
Ldah, Lef1, Lgals1, Lhx1, Lix1l, Lmo1, Lnpep, Loricrin, Loxl3, Lpin2, Lpp, Lratd1, Lrig1, Lrig3, Lrrc49, Lrrfip2, Lrrn2, Lrrn3, Lsp1, Ltb4r1, Lum, Lynx1, Lyz1, Madd, Mafb,
Man1a, Man1a2, Man1c1, Man2a2, Map1a, Marchf8, Masp1, Mcpt8, Mdfic, Mecom, Mef2a, Meis3, Meox2, Mesp1, Mettl16, Mettl6, Mfap4, Mfsd1, Mgat1, Mgat2, Mid2, Mixl1, Mknk2, Mkx, Mlec,
Mllt3, Mmp13, Mmp2, Mns1, Mogat2, Mprip, Mrc2, Mrps6, Msl3, Msrb3, Msx1, Msx2, mt-Co2, Mthfsd, Mtpn, Myadm, Mybl1, Myct1, Mypop, Naa60, Nat8l, Nav3, Nbl1, Ncln, Ncs1,
Ndn, Ndnf, Nectin1, Nedd9, Neto2, Nfia, Nfic, Nfil3, Ngf, Niban2, Nin, Nkd1, Nkx1-2, Noa1, Nop16, Nr1h3, Nr2f6, Nr3c1, Nr4a1, Nr4a2, Nrarp, Nrip1, Nrp1, Nrxn1, Ntn3,
Nudt3, Nup35, Nutf2, Oat, Obi1, Olfm1, Olfml2b, Olfml3, Opa3, Or13a20, Osbpl5, Osmr, Otud3, Ovca2, P2ry2, Pafah1b2, Pak3, Pam, Panx1, Parp8, Pax9, Pbx1, Pbx3, Pbxip1, Pcdh17,
Pcdh8, Pcdh9, Pcp4l1, Pcsk5, Pcsk7, Pdgfd, Pdgfrb, Pdlim4, Pdrg1, Pdzrn3, Peg12, Perp, Pes1, Pfn2, Pgm5, Pgrmc2, Phc2, Phlda3, Phldb1, Pigh, Pitx1, Plat, Plau, Plec, Plin4,
Plod3, Pls3, Plscr2, Plscr3, Plxdc2, Plxna2, Pofut1, Pom121, Pon2, Popdc1, Por, Ppbp, Ppib, Ppic, Ppm1l, Ppp1r14b, Ppp1r18, Prdm6, Prepl, Prickle1, Prkaca, Prkg1, Prmt2, Prnp, Pros1,
Prrx2, Prss12, Prtg, Ptbp2, Ptges, Ptgr3, Ptgs1, Ptgs2, Ptk2, Ptk7, Ptprd, Ptprj, Ptprn, Pxylp1, Qng1, Qsox1, Rab14, Rab20, Rab28, Rab38, Rac3, Rala, Rap2a, Rapgef2, Rapgefl1,
Rarres1, Rasa3, Rasgef1b, Rasl12, Rbm15b, Rbms3, Rbp1, Reep5, Rer1, Rerg, Rflnb, Rftn1, Rgl1, Rgma, Rgs16, Rhbdd2, Rhod, Rhoj, Rhox13, Rictor, Rnase4, Rnf11, Rnf150, Rnf169, Rnf217,
Rnf227, Rprm, Rps27l, Rrad, Rsad2, Rsph9, Rsu1, Rtl8b, Rtl8c, S100b, S1pr1, Safb, Sall3, Samd5, Samd9l, Sap18, Sardh, Sart3, Scap, Scn1b, Scn3b, Sdc2, Sdcbp, Sdsl, Sec22b,
Selenok, Selenom, Selenow, Selp, Sema3c, Sema3f, Sema5a, Septin5, Septin8, Serf1, Serinc3, Serpina3g, Serpina3n, Serpine1, Serpine2, Sgcb, Shisa4, Shisa5, Six5, Slc25a10, Slc25a24, Slc25a29, Slc27a3, Slc2a10, Slc30a1,
Slc30a7, Slc33a1, Slc35b1, Slc36a1, Slc37a3, Slc39a13, Slc39a6, Slc46a3, Slc66a3, Slc9a6, Slco3a1, Slfn2, Slit2, Slitrk6, Smarca2, Smarcc2, Smim1, Smim10l1, Smim30, Smim48, Smoc2, Smpd1, Smyd2, Snai1, Snx33,
Soat1, Sobp, Socs5, Sox9, Sp5, Sp8, Sparc, Sparcl1, Sppl2b, Spsb4, Srgap3, Srsf10, Srsf9, Ssh2, Ssr1, Ssr3, St3gal1, St3gal5, St3gal6, St6galnac4, St8sia4, Stard3, Stbd1, Stk16, Strip2,
Stt3a, Sulf1, Sulf2, Surf4, Susd6, Svep1, Svop, Sypl1, Syvn1, Tafa4, Tax1bp3, Tbc1d8b, Tbpl1, Tbx15, Tbx6, Tcea3, Tdrd3, Tesk1, Tet3, Tgfb1i1, Tgfbi, Tial1, Ticam1, Timp1, Tinagl1,
Tm2d2, Tmed3, Tmem109, Tmem119, Tmem127, Tmem150a, Tmem176a, Tmem176b, Tmem19, Tmem198b, Tmem208, Tmem260, Tmem33, Tmem35a, Tmem37, Tmem39b, Tmem41b, Tmem65, Tmem80, Tmod2, Tnfrsf11b, Tnfrsf19, Tnfrsf1a, Tnfsf11, Tor4a,
Tpbg, Tpm4, Traf5, Tram1, Tram1l1, Trem2, Trib2, Trim30a, Trim32, Trmt10a, Trnp1, Trp53inp2, Trpc3, Tsc22d3, Tshz3, Tspan12, Tspan18, Tspan4, Tspan5, Tspan6, Tspan9, Ttc3, Ttpal, Tufm, Twist2,
Twsg1, Txndc11, Txndc15, Txnl4a, Uba7, Ube2i, Ube2j1, Ubfd1, Ubiad1, Ubl3, Usp4, Ust, Vamp5, Vcam1, Vcan, Vgll3, Vgll4, Vip, Wars2, Wdpcp, Wnt10a, Wnt2, Wnt3, Wnt5a, Wnt5b,
Wnt6, Xlr, Yaf2, Ybey, Zbtb4, Zbtb40, Zcchc2, Zdhhc8, Zfand3, Zfp324, Zfp362, Zfp365, Zfp36l1, Zfp422, Zfp521, Zfp583, Zgpat, Zhx1, Zhx3, Zmat1, Znrf1, Zyg11b

Genes that go down (228):
2210409E12Rik, 2310010J17Rik, 2310043M15Rik, 2610318N02Rik, 2810408A11Rik, Acot8, Acot9, Acp6, Acsbg3, Akap7, Alg11, Als2cl, Amhr2, Angel1, Arhgap12, Arhgap9, Asrgl1, B230311B06Rik, Blm, Camta1, Carnmt1, Catsperz, Cbr4, Ccdc18, Ccnb2,
Cd2ap, Cdca3, Cdca8, Cdk1, Cdk5rap1, Cdk5rap3, Cdkn1b, Cenpp, Cep70, Cep72, Cfap126, Cgn, Clasp2, Clmb, Copg2, Coq9, Crybg2, Ctdspl2, Cth, Cyp39a1, Dbf4, Dcaf12l1, Dennd10, Dgkh, Dhodh,
Dmac2l, Dnajc21, Dnajc22, Dok2, Dpys, Dtymk, E130202H07Rik, Ears2, Echs1, Eif2s3y, Elavl3, Ell3, Enkd1, Epn2, Eras, Ero1a, Fancd2, Fanci, Fbxo15, Fcsk, Fem1b, Firre, Fnbp4, Gclm, Gemin2,
Gmnn, Gnl3, Gpd2, Gpr160, Gpt2, Gtf2a2, Guf1, H2-Q1, Haus1, Helb, Hmmr, Hnf1a, Hopx, Hsd3b7, Idh2, Ifnlr1, Impa2, Inpp5d, Insl6, Iqgap1, Itpka, Jmjd7, Kbtbd3, Kcnk1, Kif18a,
Kif20b, Kif4, Klf3, Klf9, Kntc1, Lactb2, Lat, Lonrf1, Lpin3, Lrp2, Mal2, Malt1, Mapt, Mcm9, Mettl5, Mid1ip1, Miip, Mis18bp1, Mnat1, Morc3, Mov10, Mphosph8, Mrnip, Mrpl57, Mrps10,
Mtbp, Mtg1, Mthfd1l, Mtmr7, Mtres1, Mybl2, Nadsyn1, Necap2, Neu1, Nrsn1, Nudt19, Nup88, Nusap1, Oard1, Oip5, Ooep, Pard6b, Pask, Patl2, Pck2, Pde1b, Pex16, Pex39, Pfkfb1, Pigyl,
Pim1, Pip4p1, Pipox, Pkp3, Pla2g2c, Pla2g5, Platr26, Plk1, Plxdc1, Pold3, Polr3gl, Ppm1b, Prss8, Prx, Psmc3ip, Psph, Pxmp2, Pxmp4, Pycard, Rab19, Rabepk, Rad17, Rbmx2, Rif1, Rmnd5b,
Rsrc1, Rsrc2, Sack1d, Scarb1, Scnm1, Septin1, Setd6, Sh3tc1, Shkbp1, Shmt2, Slc12a8, Slc27a1, Slc2a4, Slc35f2, Slc7a3, Slx1b, Smim8, Snx10, Spag5, Spryd7, Srebf2, Ssx2ip, Stag3, Stc2, Suz12,
Syce2, Sycp3, Tdrd12, Tef, Tep1, Tgm1, Tle6, Tmem254, Topbp1, Tpx2, Trim24, Trim27, Trim54, Trit1, Trmt5, Tsks, Tube1, Txnrd3, Ube2t, Ubr7, Ufl1, Unc13a, Wdr31, Wdr33, Zfp184,
Zfp185, Zfp607a, Zfp970

Experiment: linc1610 experiment 163
